Increased drug resistance in Mel JuSo, Trametinib 10 nmol/L
Homo sapiens, BioGRID ORCS

KO of the hit genes results in increased resistance to trametinib

Cells: Mel JuSo (Melanoma Cell Line)
Setup: Drug Exposure, 21 Days, Trametinib 10 nmol/L
Phenotype: response to chemicals
Library: Avana (CRISPRn, knockout, Cas9)
Format: Pool, positive selection
Genes scored: 1110
Analysis: STARS
Hit criterion: Score.2 (p-Value) < 0.05
Study: Hayes TK (2019), PMID 30819666

Hits (174):
- TADA1: STARS Score 15.5
- TAF5L: STARS Score 15.2
- TADA2B: STARS Score 13.8
- EP300: STARS Score 13.8
- TAF6L: STARS Score 13.4
- SMARCA4: STARS Score 13.1
- SGF29: STARS Score 12.8
- TP53: STARS Score 12.6
- RPL22: STARS Score 11.8
- TADA3: STARS Score 11.6
- BRD9 (bromodomain containing 9): STARS Score 11.5
- SOX10: STARS Score 11.3
- ARNT: STARS Score 11.3
- KIRREL1: STARS Score 11.2
- SUPT7L: STARS Score 11.1
- STAG2: STARS Score 10.9
- AHR: STARS Score 10.9
- XPO4: STARS Score 10.8
- SMARCD1: STARS Score 10.7
- PTEN: STARS Score 10.7
- PTPA: STARS Score 10.6
- GGNBP2: STARS Score 10.5
- CDKN1A: STARS Score 10.5
- XPO7: STARS Score 10.4
- EED: STARS Score 10.2
- SUPT20H: STARS Score 10.1
- KEAP1: STARS Score 9.93
- LCMT1: STARS Score 9.67
- RNF146: STARS Score 9.64
- DUSP6: STARS Score 9.52
- SUZ12: STARS Score 9.26
- AMOTL2: STARS Score 9.16
- SETD1B: STARS Score 9.11
- CNOT11 (CCR4-NOT transcription complex subunit 11): STARS Score 9.06
- PPP6C: STARS Score 9.03
- EZH2: STARS Score 8.74
- NF2: STARS Score 8.62
- CNOT1: STARS Score 8.6
- CNOT10: STARS Score 8.2
- CYB5R4: STARS Score 7.82
- CREBBP: STARS Score 7.78
- SAV1: STARS Score 7.62
- RAB35 (RAB35, member RAS oncogene family): STARS Score 7.55
- TAF3: STARS Score 7.47
- PPP1R8: STARS Score 7.33
- BICRA: STARS Score 7.08
- CARM1: STARS Score 6.88
- ZMAT3 (zinc finger matrin-type 3): STARS Score 6.73
- CCNC: STARS Score 6.61
- LATS2: STARS Score 6.46
- UBE2K: STARS Score 6.46
- FAM193A: STARS Score 6.43
- TLK2 (tousled like kinase 2): STARS Score 6.43
- PEA15: STARS Score 6.22
- TSC1: STARS Score 6.16
- PPP6R3 (protein phosphatase 6 regulatory subunit 3): STARS Score 5.92
- CNOT4: STARS Score 5.89
- MED13: STARS Score 5.87
- ANKRD28: STARS Score 5.83
- SUDS3 (SIN3A corepressor complex component SDS3): STARS Score 5.8
- KHDC4: STARS Score 5.76
- DPY30: STARS Score 5.66
- ZNF217: STARS Score 5.59
- TRAF3 (TNF receptor associated factor 3): STARS Score 5.52
- TRIR: STARS Score 5.48
- SOX9 (SRY-box transcription factor 9): STARS Score 5.44
- BAG6: STARS Score 5.42
- ILKAP: STARS Score 5.39
- MTF1: STARS Score 5.39
- INTS10 (integrator complex subunit 10): STARS Score 5.3
- MLLT1: STARS Score 5.22
- CIC: STARS Score 5.16
- USP22: STARS Score 5.04
- GPATCH8: STARS Score 5.03
- ZGPAT: STARS Score 5
- CUX1: STARS Score 4.96
- MAP2K1: STARS Score 4.96
- TRAF2: STARS Score 4.95
- RB1: STARS Score 4.93
- TAF11: STARS Score 4.93
- ETS1: STARS Score 4.84
- HNRNPA1: STARS Score 4.79
- GNPTG: STARS Score 4.79
- ZBTB21: STARS Score 4.79
- LCOR (ligand dependent nuclear receptor corepressor): STARS Score 4.76
- BTAF1: STARS Score 4.76
- TSC2: STARS Score 4.61
- ELOA: STARS Score 4.61
- SIAH1: STARS Score 4.6
- AMBRA1: STARS Score 4.59
- BIRC2: STARS Score 4.58
- ATXN7: STARS Score 4.42
- DOT1L: STARS Score 4.37
- DUSP7: STARS Score 4.37
- C1orf35: STARS Score 4.36
- TAF9B: STARS Score 4.34
- KDM6A: STARS Score 4.31
- TAF12: STARS Score 4.27
- HNRNPUL1: STARS Score 4.27
- ZEB2: STARS Score 4.23
- RMC1: STARS Score 4.17
- PPIL3: STARS Score 4.14
- RUSC2 (RUN and SH3 domain containing 2): STARS Score 4.05
- SBF1: STARS Score 4.03
- ZNF266: STARS Score 4.01
- PLCG1: STARS Score 4
- MIER3: STARS Score 3.94
- TIPRL: STARS Score 3.87
- PMCH: STARS Score 3.86
- ADNP: STARS Score 3.85
- ARID4B: STARS Score 3.84
- SPP1: STARS Score 3.83
- RBM5: STARS Score 3.74
- MLLT10: STARS Score 3.74
- B3GALT4 (beta-1,3-galactosyltransferase 4): STARS Score 3.69
- MINAR2: STARS Score 3.67
- ART5: STARS Score 3.59
- OLA1: STARS Score 3.55
- IL3RA: STARS Score 3.52
- INTS14: STARS Score 3.49
- AARSD1: STARS Score 3.46
- CKB: STARS Score 3.45
- IQGAP1: STARS Score 3.42
- SPAG7: STARS Score 3.41
- TAF13: STARS Score 3.39
- RPUSD2: STARS Score 3.37
- DEPDC5: STARS Score 3.37
- MAP3K1: STARS Score 3.36
- HDAC2: STARS Score 3.35
- TM9SF3: STARS Score 3.34
- ARID4A: STARS Score 3.33
- APOBEC3C: STARS Score 3.28
- RASAL2: STARS Score 3.26
- ZMYM4: STARS Score 3.25
- ODF1: STARS Score 3.23
- ACAD8: STARS Score 3.2
- SLC4A2 (solute carrier family 4 member 2): STARS Score 3.18
- GIPC1: STARS Score 3.18
- FDFT1: STARS Score 3.17
- INTS13: STARS Score 3.16
- KMT2C: STARS Score 3.14
- RALB: STARS Score 3.13
- GUCA2B: STARS Score 3.12
- SUV39H1: STARS Score 3.11
- SERP2: STARS Score 3.09
- ECI2: STARS Score 3.08
- PPP3R1: STARS Score 3.08
- TRIM54: STARS Score 3.07
- CHD8: STARS Score 3.06
- BIRC6: STARS Score 3.04
- FUBP3: STARS Score 3.02
- SRGAP1: STARS Score 3.02
- ACAP2 (ArfGAP with coiled-coil, ankyrin repeat and PH domains 2): STARS Score 3.01
- PKIA (cAMP-dependent protein kinase inhibitor alpha): STARS Score 3.01
- CCL3L1 (C-C motif chemokine ligand 3 like 1): STARS Score 3.01
- CCL3L3: STARS Score 3.01
- SAP130: STARS Score 3
- GRHL1 (grainyhead like transcription factor 1): STARS Score 2.99
- COL2A1: STARS Score 2.95
- RBM12: STARS Score 2.95
- CD163L1 (CD163 molecule like 1): STARS Score 2.95
- USP28: STARS Score 2.94
- CGGBP1: STARS Score 2.94
- SLC35B4: STARS Score 2.93
- TEK: STARS Score 2.91
- PLXNC1: STARS Score 2.91
- ZNF846: STARS Score 2.91
- TMC7: STARS Score 2.91
- CCDC25: STARS Score 2.91
- NXF1: STARS Score 2.9
- TRIM31: STARS Score 2.9
- SEC14L2: STARS Score 2.89
- GLDN: STARS Score 2.89
- UFM1: STARS Score 2.88
